Organism: Homo sapiens
Source: Enrichr library LINCS L1000 Chem Pert
Set type: genes differentially expressed after treatment with a drug or compound
Resource: https://clue.io/

Up-regulated or higher (133):
- AARS1 (alanyl-tRNA synthetase 1)
- ABCA5 (ATP binding cassette subfamily A member 5)
- ABHD4 (abhydrolase domain containing 4, N-acyl phospholipase B)
- ABLIM1 (actin binding LIM protein 1)
- ALDOC (aldolase, fructose-bisphosphate C)
- AMACR (alpha-methylacyl-CoA racemase)
- ANK3 (ankyrin 3)
- ANKRD10 (ankyrin repeat domain 10)
- ASNS (asparagine synthetase (glutamine-hydrolyzing))
- ATF4 (activating transcription factor 4)
- ATP9A (ATPase phospholipid transporting 9A)
- BEX1 (brain expressed X-linked 1)
- BTG1 (BTG anti-proliferation factor 1)
- C14orf132 (chromosome 14 open reading frame 132)
- CAMK2N1 (calcium/calmodulin dependent protein kinase II inhibitor 1)
- CAPG (capping actin protein, gelsolin like)
- CBS (cystathionine beta-synthase)
- CCNG2 (cyclin G2)
- CD55 (CD55 molecule (Cromer blood group))
- CDKN1A (cyclin dependent kinase inhibitor 1A)
- CEMIP (cell migration inducing hyaluronidase 1)
- COL9A3 (collagen type IX alpha 3 chain)
- CTSH (cathepsin H)
- CTSL (cathepsin L)
- CYFIP2 (cytoplasmic FMR1 interacting protein 2)
- CYP4B1 (cytochrome P450 family 4 subfamily B member 1)
- CYP51A1 (cytochrome P450 family 51 subfamily A member 1)
- DDIT3 (DNA damage inducible transcript 3)
- DDIT4 (DNA damage inducible transcript 4)
- DDX3Y (DEAD-box helicase 3 Y-linked)
- DHCR24 (24-dehydrocholesterol reductase)
- DHCR7 (7-dehydrocholesterol reductase)
- DNAJB2 (DnaJ heat shock protein family (Hsp40) member B2)
- DNAJB9 (DnaJ heat shock protein family (Hsp40) member B9)
- DTX4 (deltex E3 ubiquitin ligase 4)
- DUSP3 (dual specificity phosphatase 3)
- EBP (EBP cholestenol delta-isomerase)
- FABP3 (fatty acid binding protein 3)
- FADS1 (fatty acid desaturase 1)
- FADS2 (fatty acid desaturase 2)
- FAM50A (family with sequence similarity 50 member A)
- FDFT1 (farnesyl-diphosphate farnesyltransferase 1)
- FDPS (farnesyl diphosphate synthase)
- FLRT3 (fibronectin leucine rich transmembrane protein 3)
- FOXO4 (forkhead box O4)
- GDF15 (growth differentiation factor 15)
- GNPDA1 (glucosamine-6-phosphate deaminase 1)
- GOLGA8A (golgin A8 family member A)
- GPNMB (glycoprotein nmb)
- GRAMD2B (GRAM domain containing 2B)
- GULP1 (GULP PTB domain containing engulfment adaptor 1)
- H2AC25 (H2A clustered histone 25)
- HERPUD1 (homocysteine inducible ER protein with ubiquitin like domain 1)
- HIVEP2 (HIVEP zinc finger 2)
- HMGCR (3-hydroxy-3-methylglutaryl-CoA reductase)
- HMGCS1 (3-hydroxy-3-methylglutaryl-CoA synthase 1)
- HMOX1 (heme oxygenase 1)
- HOOK2 (hook microtubule tethering protein 2)
- IDH1 (isocitrate dehydrogenase (NADP(+)) 1)
- IDI1 (isopentenyl-diphosphate delta isomerase 1)
- IDS (iduronate 2-sulfatase)
- INHBA (inhibin subunit beta A)
- INSIG1 (insulin induced gene 1)
- IRS2 (insulin receptor substrate 2)
- ITPR2 (inositol 1,4,5-trisphosphate receptor type 2)
- KIF5C (kinesin family member 5C)
- LDLR (low density lipoprotein receptor)
- LSS (lanosterol synthase)
- MAN1A1 (mannosidase alpha class 1A member 1)
- MAP1LC3B (microtubule associated protein 1 light chain 3 beta)
- MAP2K5 (mitogen-activated protein kinase kinase 5)
- ME1 (malic enzyme 1)
- MFAP5 (microfibril associated protein 5)
- MLPH (melanophilin)
- MSMO1 (methylsterol monooxygenase 1)
- MVP (major vault protein)
- N4BP2L1 (NEDD4 binding protein 2 like 1)
- N4BP2L2 (NEDD4 binding protein 2 like 2)
- NEAT1 (nuclear paraspeckle assembly transcript 1)
- NEU1 (neuraminidase 1)
- NMRK1 (nicotinamide riboside kinase 1)
- NPIPB3 (nuclear pore complex interacting protein family member B3)
- NRCAM (neuronal cell adhesion molecule)
- NT5E (5'-nucleotidase ecto)
- NUPR1 (nuclear protein 1, transcriptional regulator)
- OGT (O-linked N-acetylglucosamine (GlcNAc) transferase)
- OPTN (optineurin)
- PANK3 (pantothenate kinase 3)
- PCK2 (phosphoenolpyruvate carboxykinase 2, mitochondrial)
- PHGDH (phosphoglycerate dehydrogenase)
- PHYH (phytanoyl-CoA 2-hydroxylase)
- PRUNE2 (prune homolog 2 with BCH domain)
- QPRT (quinolinate phosphoribosyltransferase)
- RAB11FIP2 (RAB11 family interacting protein 2)
- RAB4A (RAB4A, member RAS oncogene family)
- RAP1GAP (RAP1 GTPase activating protein)
- RBP4 (retinol binding protein 4)
- RDH11 (retinol dehydrogenase 11)
- RETREG1 (reticulophagy regulator 1)
- RPS4Y1 (ribosomal protein S4 Y-linked 1)
- RPS6KA2 (ribosomal protein S6 kinase A2)
- RRAGC (Ras related GTP binding C)
- RSRP1 (arginine and serine rich protein 1)
- SARS1 (seryl-tRNA synthetase 1)
- SAT1 (spermidine/spermine N1-acetyltransferase 1)
- SC5D (sterol-C5-desaturase)
- SCD (stearoyl-CoA desaturase)
- SCGB2A1 (secretoglobin family 2A member 1)
- SEL1L3 (SEL1L family member 3)
- SH3YL1 (SH3 and SYLF domain containing 1)
- SLC2A10 (solute carrier family 2 member 10)
- SLC2A6 (solute carrier family 2 member 6)
- SLC30A1 (solute carrier family 30 member 1)
- SLC38A1 (solute carrier family 38 member 1)
- SLC7A11 (solute carrier family 7 member 11)
- SPOCK1 (SPARC (osteonectin), cwcv and kazal like domains proteoglycan 1)
- SQLE (squalene epoxidase)
- SQSTM1 (sequestosome 1)
- SSR4 (signal sequence receptor subunit 4)
- STXBP1 (syntaxin binding protein 1)
- SULT1A1 (sulfotransferase family 1A member 1)
- TACC2 (transforming acidic coiled-coil containing protein 2)
- TM7SF2 (transmembrane 7 superfamily member 2)
- TOX3 (TOX high mobility group box family member 3)
- TRIB3 (tribbles pseudokinase 3)
- TRIM2 (tripartite motif containing 2)
- TSC22D3 (TSC22 domain family member 3)
- VAT1 (vesicle amine transport 1)
- VEGFA (vascular endothelial growth factor A)
- VNN1 (vanin 1)
- WIPI1 (WD repeat domain, phosphoinositide interacting 1)
- ZKSCAN1 (zinc finger with KRAB and SCAN domains 1)
- ZNF91 (zinc finger protein 91)

Down-regulated or lower (146):
ANP32E, AP2B1, APOBEC3B, ARHGDIB, ASF1B, ATAD2, ATG3, AURKA, AURKB, BIRC5, BRCA1, BUB1, CAV1, CCNA2, CDC20, CDC25A, CDC45, CDC6, CDK1, CDKN3, CENPA, CENPE, CENPU, CEP55, CHEK1,
CHEK2, CKS1B, CKS2, COL3A1, CTNNAL1, CXCR4, DHFR, DLGAP5, DNAJC9, DTL, DUT, ECT2, EFEMP1, ELK3, EREG, EXO1, FANCI, FBXO5, FEN1, FOXM1, GABRP, GINS1, GINS2, GINS3, GJA1,
GLIPR1, GPRC5A, GRWD1, GTSE1, H2AX, H2AZ2, HAT1, HLA-DQA1, HLA-DQB1, HMGB2, HMMR, HPRT1, IGL, KIF11, KIF15, KIF18B, KIF20A, KIF4A, LIG1, LMNB1, LMNB2, LSM3, LTF, LUM, MAD2L1,
MCM10, MCM2, MCM3, MCM4, MCM5, MCM6, MEIS2, MELK, MRTO4, MSH2, MYBL1, MYBL2, MYCBP, NCAPG, NCAPG2, NCAPH, NDC80, NEIL3, NEK2, NETO2, NLRP2, NUSAP1, ODC1, OIP5, PAICS,
PARP2, PBK, PLAT, PLK1, POLE3, POLR3K, POSTN, PRC1, PRPF4, PTGS2, RACGAP1, RAD23B, RAD51, RAD51AP1, RFC3, RFC4, RFC5, RPA3, RRM1, RRM2, SFRP1, SHCBP1, SKP2, SMC2, SNRNP25,
SPC25, SPDL1, SRM, SRSF7, STMN1, SUV39H1, TIPIN, TK1, TMEM158, TMPO, TOP2A, TPX2, TRIP13, TTK, TYMS, UBE2C, UPK1B, VRK1, XIST, YKT6, ZWINT

Gene list: LJP005 HT29 24H-YM-201636-10
